Gene set: Benproperine (phosphate)_RPMI-7951
Species: Homo sapiens
Database: Harmonizome dataset Tahoe Therapeutics Tahoe 100M Perturbation Atlas
Description: Benproperine (phosphate) perturbation in RPMI-7951 cell line (Tahoe Therapeutics)
Set type: drug perturbation
Association: gene-drug perturbation associations by differential expression of gene following drug perturbation
Measurement: gene expression by RNA-seq

Increased expression (100):
MT2A, PABPC1, HSP90AA1, PCBP2, MATR3, MAP4K4, CCNL1, CTNNB1, RAD23B, ZNF292, PTBP2, BBX, UBE2E1, ESYT2, ECT2, DLG1, CDK19, EPS8, IGF2BP2, UGCG, USP3, SETD5, BCLAF1, TFG, TGM2,
HIBADH, MSN, INPP4B, MED13L, RBPJ, ZNF451, PHIP, ZFAND3, ELF2, CD109, SET, RPL28, SPCS2, TBC1D23, WDR43, PHC3, HSP90AB1, CLIP4, MTDH, TMF1, HMGA1, DHX36, RPL9, RSRC1, CYLD,
RPLP2, FOXP1, HIF1A, PPIG, HIVEP2, ACTR3, NEK7, RHEB, KDM6A, FOSL1, CD47, BCAT1, RBM25, FAR1, CENPF, RPL23, MBNL1, NUF2, RPL35A, ZNF638, SPOCK1, SF3B1, RPS25, SMARCC1, FMR1,
UBA6, RYK, ERBIN, DNAJC2, SOD2, IPO7, TCP1, MIER1, FUBP1, OGT, SPPL3, PPP4R2, PTP4A2, PSMA1, ROCK1, LRRFIP2, RARS1, RPS19, ZNF148, ESCO1, RNASE1, ZNF207, FHIP1A, UBA5, PPP2R2A

Decreased expression (100):
- FN1 (fibronectin 1)
- VIM (vimentin)
- TIMP3 (TIMP metallopeptidase inhibitor 3)
- COL1A2 (collagen type I alpha 2 chain)
- NDRG1 (N-myc downstream regulated 1)
- FRMD4A (FERM domain containing 4A)
- PSD3 (pleckstrin and Sec7 domain containing 3)
- ANXA2 (annexin A2)
- FAM20C (FAM20C golgi associated secretory pathway kinase)
- LOXL2 (lysyl oxidase like 2)
- EXT1 (exostosin glycosyltransferase 1)
- HSPA5 (heat shock protein family A (Hsp70) member 5)
- STAT1 (signal transducer and activator of transcription 1)
- LRRFIP1 (LRR binding FLII interacting protein 1)
- PARP14 (poly(ADP-ribose) polymerase family member 14)
- CD44 (CD44 molecule (IN blood group))
- COL5A1 (collagen type V alpha 1 chain)
- NPAS2 (neuronal PAS domain protein 2)
- SP100 (SP100 nuclear body protein)
- RRBP1 (ribosome binding protein 1)
- COL1A1 (collagen type I alpha 1 chain)
- COL6A2 (collagen type VI alpha 2 chain)
- GBE1 (1,4-alpha-glucan branching enzyme 1)
- TPM1 (tropomyosin 1)
- CEMIP (cell migration inducing hyaluronidase 1)
- CALU (calumenin)
- IQCJ-SCHIP1 (IQCJ-SCHIP1 readthrough)
- CXCL8 (C-X-C motif chemokine ligand 8)
- INHBA (inhibin subunit beta A)
- GLIS3 (GLIS family zinc finger 3)
- RABGEF1 (RAB guanine nucleotide exchange factor 1)
- TNNC1 (troponin C1, slow skeletal and cardiac type)
- ENO1 (enolase 1)
- DCBLD2 (discoidin, CUB and LCCL domain containing 2)
- SERPINE1 (serpin family E member 1)
- TMEM178B (transmembrane protein 178B)
- LDHA (lactate dehydrogenase A)
- HM13 (histocompatibility minor 13)
- SEC31A (SEC31 homolog A, COPII component)
- MX2 (MX dynamin like GTPase 2)
- PALM2AKAP2 (PALM2 and AKAP2 fusion)
- H1-0 (H1.0 linker histone)
- MCTP2 (multiple C2 and transmembrane domain containing 2)
- DSCAM (DS cell adhesion molecule)
- TNS3 (tensin 3)
- NRP1 (neuropilin 1)
- TFPI2 (tissue factor pathway inhibitor 2)
- ZMYND8 (zinc finger MYND-type containing 8)
- NAV1 (neuron navigator 1)
- CAVIN1 (caveolae associated protein 1)
- GNB1 (G protein subunit beta 1)
- ITPR1 (inositol 1,4,5-trisphosphate receptor type 1)
- ZBTB38 (zinc finger and BTB domain containing 38)
- HSP90B1 (heat shock protein 90 beta family member 1)
- HLA-C (major histocompatibility complex, class I, C)
- PLSCR1 (phospholipid scramblase 1)
- HLA-B (major histocompatibility complex, class I, B)
- APCDD1L (APC down-regulated 1 like)
- HDLBP (high density lipoprotein binding protein)
- ASAP1 (ArfGAP with SH3 domain, ankyrin repeat and PH domain 1)
- PGK1 (phosphoglycerate kinase 1)
- WWTR1 (WW domain containing transcription regulator 1)
- TPT1 (tumor protein, translationally-controlled 1)
- COL7A1 (collagen type VII alpha 1 chain)
- TGFBI (transforming growth factor beta induced)
- P4HB (prolyl 4-hydroxylase subunit beta)
- ATM (ATM serine/threonine kinase)
- ZBTB20 (zinc finger and BTB domain containing 20)
- ARF4 (ARF GTPase 4)
- SLIT2 (slit guidance ligand 2)
- RUNX1 (RUNX family transcription factor 1)
- KCNMA1 (potassium calcium-activated channel subfamily M alpha 1)
- CDH13 (cadherin 13)
- HNRNPA2B1 (heterogeneous nuclear ribonucleoprotein A2/B1)
- ITGA5 (integrin subunit alpha 5)
- IQGAP1 (IQ motif containing GTPase activating protein 1)
- ATXN1 (ataxin 1)
- ZEB1 (zinc finger E-box binding homeobox 1)
- SVIL (supervillin)
- MBD5 (methyl-CpG binding domain protein 5)
- SEC24D (SEC24 homolog D, COPII component)
- MYO1E (myosin IE)
- IFI6 (interferon alpha inducible protein 6)
- EGR1 (early growth response 1)
- ELL2 (elongation factor for RNA polymerase II 2)
- ARPC2 (actin related protein 2/3 complex subunit 2)
- SLC6A6 (solute carrier family 6 member 6)
- FNDC3B (fibronectin type III domain containing 3B)
- ERRFI1 (ERBB receptor feedback inhibitor 1)
- PDE10A (phosphodiesterase 10A)
- ABL2 (ABL proto-oncogene 2, non-receptor tyrosine kinase)
- B2M (beta-2-microglobulin)
- PTPRG (protein tyrosine phosphatase receptor type G)
- OSMR (oncostatin M receptor)
- ZNFX1 (zinc finger NFX1-type containing 1)
- FLNB (filamin B)
- SQSTM1 (sequestosome 1)
- SH3RF3 (SH3 domain containing ring finger 3)
- HMGA2 (high mobility group AT-hook 2)
- GNPDA1 (glucosamine-6-phosphate deaminase 1)
